Set: CPC015 MCF7 6H-amsacrine-10.0
Species: Homo sapiens
Database: Enrichr library LINCS L1000 Chem Pert
Set type: genes differentially expressed after treatment with a drug or compound
Resource: https://clue.io/

Up-regulated or higher (22):
ALOX5AP, APOE, ATP2B1, CASP1, CCDC91, CCL17, EDEM3, HSPA1L, IGKC, ITGA5, ITGA6, NABP1, NOSIP, NR1H2, PROM1, RNF19A, STXBP1, SYDE1, TBC1D1, TJAP1, XRCC4, ZNF83

Down-regulated or lower (14):
ACTL8, COMT, CSNK1G1, DCUN1D4, EHMT1, GAP43, GFI1B, LSR, NGRN, NPC1, PHGDH, PSME2, SMNDC1, TFDP1
